BRD-K08640787_3-phenyl-6-{4-[3-(trifluoromethyl)phenyl]piperazin-1-yl}pyrimidine-2,4(1H,3H)-dione_A549_6.0_h_10.0_um
Homo sapiens, Harmonizome dataset LINCS L1000 CMAP Signatures of Differentially Expressed Genes for Small Molecules

Set type: small molecule perturbation
Association: gene-small molecule associations by differential expression of gene following small molecule perturbation
Measurement: gene expression by L1000 assay

Increased expression (65):
AIM2, FBLN1, IDO1, SLC1A3, CXCL10, NXN, INSIG1, UBE3B, TIMP3, TRD, IL1R2, SLC5A3, CLIC5, ABCG1, SCGB2A2, RRAS2, PACSIN2, ALOX5AP, GZMA, LAMA4, VTCN1, GAS1, CXCL13, GATA6, ENO2,
CLEC2B, NR4A3, SLC1A1, FABP7, 1060P11.3, C1QA, EFNB2, CDKN2A, TRDV3, DENND1B, CHI3L1, CAMK2N1, CP, TAGLN, CASP7, CRYBG1, NRN1, BCHE, A2M, CXCR4, CXCL9, SMPDL3A, RNASE1, COLEC12, CD14,
SFN, SPARCL1, NRIP3, SNX7, KRT14, SELENOP, ATP1B1, GBP1, ANGPT1, RHOH, ANOS1, ADH1B, HLA-DQA1, C1QB, CFLAR

Decreased expression (36):
CAST CBR3 CIAPIN1 ATP6V0B RPS27L PSCA SFRP1 CPS1 TFF1 RXYLT1 HBB PKP4 MUC5AC BRCA1 CYBA KCNJ16 FXYD5 ASS1 RAB31 PLAC8 GDF15 MAP7 NQO1 CEACAM5 AOPEP
DUSP22 CD24 EIF5 OLFM4 CXCL8 S100P ID1 ELANE SCG5 GNPDA1 VCAN
